CPC001 HA1E 6H-zk 164015-10.0
Homo sapiens, Enrichr library LINCS L1000 Chem Pert

Set type: genes differentially expressed after treatment with a drug or compound
Resource: https://clue.io/

Up-regulated or higher (67):
- BAZ2A (bromodomain adjacent to zinc finger domain 2A)
- KRT6A (keratin 6A)
- SNCA (synuclein alpha)
- RBM15B (RNA binding motif protein 15B)
- TBC1D1 (TBC1 domain family member 1)
- H4C4 (H4 clustered histone 4)
- CDH3 (cadherin 3)
- CCNB2 (cyclin B2)
- NRTN (neurturin)
- CPSF7 (cleavage and polyadenylation specific factor 7)
- MNAT1 (MNAT1 component of CDK activating kinase)
- HSPG2 (heparan sulfate proteoglycan 2)
- KCNA2 (potassium voltage-gated channel subfamily A member 2)
- ITGB3 (integrin subunit beta 3)
- KRT4 (keratin 4)
- BFSP1 (beaded filament structural protein 1)
- DYNC2LI1 (dynein cytoplasmic 2 light intermediate chain 1)
- ADH5 (alcohol dehydrogenase 5 (class III), chi polypeptide)
- USP29 (ubiquitin specific peptidase 29)
- PHACTR1 (phosphatase and actin regulator 1)
- CANX (calnexin)
- GYS1 (glycogen synthase 1)
- HFE (homeostatic iron regulator)
- BMP3 (bone morphogenetic protein 3)
- EIF3G (eukaryotic translation initiation factor 3 subunit G)
- NR2F6 (nuclear receptor subfamily 2 group F member 6)
- COIL (coilin)
- PNLIPRP2 (pancreatic lipase related protein 2 (gene/pseudogene))
- ADCY2 (adenylate cyclase 2)
- TANK (TRAF family member associated NFKB activator)
- DCAF11 (DDB1 and CUL4 associated factor 11)
- B3GNT1
- IL1RN (interleukin 1 receptor antagonist)
- RARB (retinoic acid receptor beta)
- CYP2W1 (cytochrome P450 family 2 subfamily W member 1)
- CALY (calcyon neuron specific vesicular protein)
- KHDRBS1 (KH RNA binding domain containing, signal transduction associated 1)
- IGFBP1 (insulin like growth factor binding protein 1)
- TCF3 (transcription factor 3)
- CPD (carboxypeptidase D)
- ASRGL1 (asparaginase and isoaspartyl peptidase 1)
- HSD17B11 (hydroxysteroid 17-beta dehydrogenase 11)
- FAM153A (family with sequence similarity 153 member A)
- ALOX5AP (arachidonate 5-lipoxygenase activating protein)
- HEMK1 (HemK methyltransferase 1, mitochondrial release factors N(5)-glutamine)
- PTK2B (protein tyrosine kinase 2 beta)
- CACNB2 (calcium voltage-gated channel auxiliary subunit beta 2)
- CEP76 (centrosomal protein 76)
- MVB12B (multivesicular body subunit 12B)
- TAS2R4 (taste 2 receptor member 4)
- ATP2B1 (ATPase plasma membrane Ca2+ transporting 1)
- FAM149B1 (family with sequence similarity 149 member B1)
- ALDH7A1 (aldehyde dehydrogenase 7 family member A1)
- TRIM13 (tripartite motif containing 13)
- CENPS (centromere protein S)
- UBE2C (ubiquitin conjugating enzyme E2 C)
- HNRNPDL (heterogeneous nuclear ribonucleoprotein D like)
- ASAP2 (ArfGAP with SH3 domain, ankyrin repeat and PH domain 2)
- DLEC1 (DLEC1 cilia and flagella associated protein)
- DRD1 (dopamine receptor D1)
- NALF1 (NALCN channel auxiliary factor 1)
- TNK2 (tyrosine kinase non receptor 2)
- CPA4 (carboxypeptidase A4)
- LPGAT1 (lysophosphatidylglycerol acyltransferase 1)
- C2CD5 (C2 calcium dependent domain containing 5)
- COCH (cochlin)
- PLCE1 (phospholipase C epsilon 1)

Down-regulated or lower (32):
HDGFL3, MELK, CAPN1, HAVCR1, CYP2C9, ID4, GRM1, LHCGR, CYLD, ARPP19, AOX1, BNC2, AMPH, CLEC16A, LINC00472, SEC61A2, DDR1, KLHL21, SNTB2, PSMB10, PPID, GCAT, GUF1, ADGRB3, GPRASP3,
NMT1, MBNL1, CD8B, DNAJB4, ATP2B2, TMEM109, CTNNA1
